# SA-1459213

Organism: Homo sapiens
Source: Enrichr library LINCS L1000 Chem Pert Consensus Sigs
Set type: genes differentially expressed after treatment with a drug or compound
Resource: https://maayanlab.cloud/sigcom-lincs/#/Download

Up-regulated or higher (247):
ACSL1, ADA, ADA2, ADAM28, ADK, AGR2, AKR1C3, ALDH1A1, ALDH5A1, ALOX5, ANOS1, ANPEP, ANXA1, APH1A, AQP1, ARHGEF12, ASB13, ASCL1, ATP10A, ATP2A3, ATP8B4, AZGP1, B4GAT1, BBOF1, BBOX1,
BHLHE41, C5AR1, CA2, CALM3, CAPG, CAPRIN1, CBFA2T3, CCNG1, CCR7, CD151, CD48, CD53, CD59, CD99, CDC20, CDCA4, CHI3L1, CHN1, CHPT1, CKB, COL3A1, COL5A2, CPA3, CPD, CREBZF,
CRIP1, CTSG, CTSZ, CYB561, CYB5A, CYP27A1, DAPK1, DCAF10, DHCR7, DHDDS, DHRS9, DLAT, DSC2, DSTN, DYNLT1, EFHD1, EIF1AY, EIF4G1, ELN, EML4, EPB41L4B, EPHX2, EXOC5, EZR, FEZ1,
FEZ2, FGFR3, FUBP1, FUCA1, GAB2, GALNT3, GAS1, GATM, GGCX, GINS2, GLUD2, GM2A, GPR183, GTF2I, HACD3, HBB, HDC, HEBP2, HERC5, HIPK3, HMGB2, HMGCS2, HOXB2, HOXB6, HPGD,
HPX, HS3ST1, HSD17B6, IFITM2, IFITM3, IGFBP2, IL1R2, IMPA2, INPP5A, IRX5, ISOC1, ITM2C, IVD, JAM3, KCTD12, KCTD20, KDM5D, KHNYN, KRT19, LAMP3, LOXL1, LTBP1, LTF, MAP7, MCM10,
MCOLN1, ME2, MERTK, MKNK1, MPO, MRPS2, MSH2, MUC1, MYB, MYCL, NCAPD2, NEBL, NFATC1, NFATC3, NFKB2, NIPSNAP1, NME4, NYNRIN, ORM1, PBX3, PCSK6, PDCD4, PDGFC, PDZK1, PELI1,
PFN2, PHKG2, PLA2G7, PLAC8, PNMA8A, POSTN, PPFIBP2, PPP1CB, PPP4R3A, PRKCD, PTP4A3, PTPN13, RAB11FIP1, RADX, RARG, RASA4, REL, RFC2, RHOB, RHOH, RPA3, RPRD1A, RPS4Y1, RRP1B, S100A10,
SALL2, SAMSN1, SCARB2, SCGB1A1, SCYL2, SELENOP, SELL, SERPINA3, SERPINF1, SERTAD2, SFTPA2, SFTPC, SIRT3, SKP2, SLC17A9, SLC1A1, SLC1A3, SLC27A2, SLC35A3, SLC39A6, SLC39A8, SLC7A6, SNX10, SORD, SORL1,
SOSTDC1, SPAG6, SPON1, SPR, SPTBN1, SRC, SRI, SRP72, SRSF1, STAP2, STAT3, STK26, STON1, SUB1, SYCP2, TACSTD2, TBC1D1, TBC1D9, TCF7L2, TCN1, TENT5A, TGFB3, TLE4, TLR4, TMEM259,
TPBG, TPD52, TPSAB1, TPSB2, TRAM1, TRIM13, TSPAN13, TSPAN6, TTC39A, TTR, TXNL4A, UBAC1, UBE2G2, UBE2H, UGT2B17, UGT2B28, VPS72, ZG16, ZMAT3, ZNF117, ZNF395, ZSCAN18

Down-regulated or lower (244):
BRD2, CSRP3, DACH1, ATMIN, CAMK2N1, MAOA, TAX1BP3, KCNAB1, GJA1, SLC7A7, RNF43, AQP3, ATF4, ZYX, ETV5, IGFBP5, SLC7A1, DEGS1, TFPI2, SGK1, FZD10, RAI2, TUBB2B, LDB3, DDIT3,
TLK2, HSPH1, TBPL1, PFKM, CYCS, BACE2, PTX3, CCN5, PLCB1, DDIT4, C3, AP2M1, MYH2, MME, TUBA4A, ADAMTS1, SCG5, KYNU, SLC12A2, KRT81, PTPRO, PCP4, PLEKHA5, SCD5, DPYSL4,
F3, ARL8B, CAMK2B, ITGB1, TOX3, KLHL21, GEM, NID2, STC1, ATP1B3, RGS20, GULP1, KLF5, KRAS, LGR5, ZEB2, LOX, PDE2A, ASPSCR1, DNAJB1, GDF15, OSTM1, PLA2G15, NEDD9, LOXL2,
ARHGAP29, APOD, PCDH9, GREM1, ECM1, SLC6A14, CXCL9, PANK2, PLCB4, MT1X, MMRN1, FAIM2, HDAC9, LIMCH1, MAST2, CBR3, OPN3, HSPA1A, MFSD12, CSRP1, ELAVL4, EPS8, PIR, SCN3A, PDGFRL,
DLD, STAG2, NRP1, LGALS3, AMOTL2, RNF167, NVL, DPEP1, PKM, FSD1, OGDH, MYL2, MSX1, JMJD6, STX1A, IL11, GPRC5A, CSGALNACT1, CAVIN3, HBEGF, TXNRD1, DNAJB4, SFRP1, MYBPC2, MAFF,
CEMIP, RGS4, RNF6, PHLDA2, EFEMP1, PLN, VEGFC, OLFM4, PHLDA1, CDC42EP3, MICAL1, CORO2B, ITGAE, PRAME, ISG20, HSPA12A, CLGN, L1CAM, SCPEP1, PLS3, IFRD1, MYLIP, AKAP12, CDK19, SLC47A1,
NARF, KIAA0930, TMEM45A, VLDLR, TBXA2R, PDPK1, ANKRD11, KRT6A, RTN1, MITF, TCEAL2, SNAI2, ARG2, CCNL1, PRUNE2, FGL2, PDLIM4, DGKZ, HMOX1, KRT13, CST1, RAP2A, VEGFA, PPM1H, HMGA1,
OGN, SPOCK1, SMC1A, UFM1, IGFBP6, SPTSSA, GFPT2, FADS1, LXN, ENO2, MINK1, JUNB, DKK1, DNAJC15, FABP3, TMX4, NRN1, MYOT, GCH1, CTH, PLK2, CXCL14, USP22, LARP6, MDK,
LAMP2, SAMD4A, S100A13, G3BP1, CHMP4A, NNMT, SLC6A8, PTPRE, CKM, ATF1, M6PR, TAC1, NT5E, DYRK3, TGFBI, GBE1, ZBTB38, HSD11B2, GPX2, FGF9, HLA-DMB, CST4, ADM, AOC1, KRT14,
PYGM, UPP1, MMD, NSG1, OPHN1, MED13, BCL3, RAB33A, RXYLT1, CSNK1E, DES, TADA3, DENND1B, HSPA6, ISL1, POLR1D, ATP2A1, MT1G, NPAS2
